# deltamethrin 40585 rat GSE7955 sample 3421

Organism: Rattus norvegicus
Source: Enrichr library Drug Perturbations from GEO
Set type: genes differentially expressed after treatment with a drug or compound
Resource: http://www.ncbi.nlm.nih.gov/geo/

Up-regulated or higher (330):
Abracl, Acp6, Acvrl1, Adam4l1, Adcyap1, Adra1d, Aff3, Agt, Ahnak, Akap5, Ankrd34b, Anxa11, Arhgap32, Aspa, Atg14, Atxn1, Avp, B3galnt1, B3galt5, Bag5, Bcl11b, Bdnf, Bhlhe22, C1qc, Cacng2,
Camk1g, Ca12, Cbfa2t3, Cbll1, Cbr3, Ccm2, Ccnc, Cd44, Cdc73, Cdyl2, Cebpb, Chac2, Chic1, Chst8, Clec16a, Cln5, Cobll1, Coq10b, Cox6a2, Cpsf4, Creb3, Crh, Crhbp, Cry1, Cryab,
Cstf3, Ctbs, Cys1, Degs2, Dgkg, Dgkh, Dio2, Dmp1, Dnmbp, Dock4, Dok5, Dtwd2, Ebna1bp2, Edc4, Eipr1, Elavl1, Elovl4, Emg1, Eng, Esd, Etl4, Ets2, Exoc6b, Fam89b, Fbxo33,
Fcho2, Fcrl2, Fkbp3, Fkbp5, Fmnl1, Fn1, Fosb, Foxn2, Fstl4, Gadd45g, Galnt18, Ggh, Gin1, Gjb6, Gna14, Gne, Gng7, Gpatch4, Gpd1, Gpr12, Gpr83, Grem1, Grifin, Hacd2, Hdac4,
Hebp1, Hivep1, Hivep2, Hmbs, Homer1, Hs3st1, Hspa4, Hspa5, Hspb1, Hyou1, Igf1r, Ikbip, Inpp5d, Irak2, Irs2, Isg20l2, Jag1, Katnb1, Kcnh1, Kcnk1, Kcnn2, Kcns1, Kctd14, Klf13, Klf6,
Klhl26, Klhl32, Klhl7, Larp6, Lims2, Lin7a, C8h11orf87, Mrps6, Adcy9, LOC100363987, LOC100910396, LOC100911349, LOC100912981, Cwc22-ps1, LOC687381, Tmem215, Smim48, Lpl, Lrg1, Lrrc8b, Lsm1, Lsm5, Lurap1l, Lypla1, Mcoln1,
Mcub, Mef2c, Mettl5, Mex3b, Mfsd2a, Mmgt1, Mrc1, Mrpl19, Mrpl41, Mrtfa, Msh3, Msra, Mt1a, Mt2, Mtmr11, Nckipsd, Nedd4l, Nherf2, Nip7, Nipa2, Noa1, Noct, Nos3, Nqo2, Nrbf2,
Nts, Nudt11, Oaf, Ociad2, Olfm3, Oplah, Opn3, Osgin2, Otub1, Otub2, Pabir1, Panx1, Pcsk1, Pde10a, Pdia4, Pdyn, Pdzd2, Pecam1, Pfdn4, Phospho2, Pla1a, Pld3, Plekha3, Pnpla2, Podxl,
Polr2b, Polr2c, Polr2k, Por, Pou3f1, Pou3f4, Ppil1, Ppm1d, Ppp1r10, Ptk2b, Ptp4a3, Ptprg, Ptprj, Ptpru, Pwwp2b, Ramp2, Ranbp6, Rapgef2, Rassf5, Rbfox2, Rbm15, Rbm22, Rdh14, Rell1, Ret,
Retsat, Rfk, C5h1orf174, C15h14orf119, Ark2n, Qpct, Smim26, Rilpl2, Rmnd5b, Rnf111, Rnf180, Rpa3, Rpl22l1, Rps6ka2, Rpusd2, Rrs1, RT1-CE16, RT1-N1, S100a10, Scg2, Schip1, Septin9, Sesn1, Sf3b6, Sgsm1,
Shisa7, Siglecf, Sipa1l1, Skil, Slc25a33, Slc26a8, Slc35d3, Slc38a2, Slc66a2, Slc7a5, Slco2a1, Slitrk3, Smad3, Smpd4, Smpdl3b, Snx16, Sorcs3, Sowahc, Spock3, Sptssb, St8sia5, Stim2, Stoml2, Sult1a1, Syt12,
Tac1, Tac3, Tacr3, Tbc1d14, Tdg, Terf2ip, Tesc, Tfcp2l1, Tgm2, Timp1, Tle1, Tle3, Tmco6, Tmem100, Tmem126a, Tmem185a, Tmem33, Tmem69, Tmsb15b2, Tnfrsf11b, Tnfrsf1a, Tob1, Tsc22d2, Tsc22d3, Fam98b,
Tspan31, Tstd3, Tuba8, Txndc16, Uba5, Ubxn11, Ucp2, Usp43, Usp54, Utp25, Vgf, Vip, Vstm2b, Vwa1, Wfdc1, Whr1, Wif1, Wnt4, Xbp1, Xdh, Xpr1, Ythdf2, Zbtb43, Zc3h6, Zcchc8,
Zdhhc14, Zfp94, Zmym4, Znfx1, Znrf1

Down-regulated or lower (270):
Aacs, Abcb1a, Abcb1b, Abcg2, Abcg3l4, Abhd2, Abi3bp, Acadsb, Acat2, Acss1, Adss1, Aga, Alg11, Alpl, Ano3, Apc, App, Arap2, Arc, Arl13b, Atxn3, Bbs2, Bcas1, Bnc2, Bod1l1,
C7, Cacna2d1, Cacng5, Camk2a, Ccdc125, Ccr5, Cdh20, Cep95, Clk1, Cnbd2, Cntn1, Cntn3, Col9a2, Cwc25, Cyb561a3, Cyp11b1, Cyp11b2, Cyp2j10, Cyria, Dab2, Dcx, Ddah2, Ddc, Ddit4, Dennd4a,
Dlg3, Dmd, Dusp1, Dusp19, Dusp5, Eepd1, Efemp1, Egflam, Egr2, Eif4a2, Elmod2, Emc2, Emcn, Emilin1, Eml1, Enpp2, Eomes, Erbb4, Ermn, Etfrf1, Evi2a, F5, Fa2h, Fabp7, Fam227a,
Fdft1, Fev, Fjx1, Fnbp1, Fos, Foxp4, Frzb, Ftcd, Gab1, Gabrg1, Gask1b, Gnai1, Gpam, Gpc4, Gpr37, Grin2c, Grm2, Hes1, Hhip, Hjurp, Hmgcr, Hsd11b2, Idi1, Ier2, Ier5,
Ifi35, Ifit2, Ift81, Il13ra2, Ilf3, Inhbb, Insig1, Ints6l, Itga1, Jakmip2, Junb, Kif5b, Klf10, Klf2, Klf4, Krt8, Lancl2, Leng8, Lgals9, Lhx9, Lmcd1, LOC100361467, Zfp658, LOC102551114, LOC100364295,
LOC100365118, LOC100365207, LOC100910973, LOC100911285, LOC100912086, LOC100912093, LOC100912446, LOC683399, Zfp106, LOC690274, LOC690768, Lxn, Lyve1, Maob, Mcam, Mid1ip1, Mis18a, Mlip, Mospd2, Mpeg1, Mpg, Mtcl2, Mturn, Mx2, Myo5a,
Net1, Nfkbia, Nherf4, Nme6, Nr1d1, Ca2, Nr4a1, Odf2l, Ogfrl1, Olfml1, Opalin, P2rx4, Pafah1b1, Pah, Pcdh7, Pced1b, Pcsk6, Per1, Pex5l, Plekhg3, Plekhh1, Pllp, Plod2, Pnisr, Pnpla1,
Pnpla6, Ppp1r14a, Ppp1r21, Ppp1r36, Ppp1r3c, Prok1, Prom1, Prpf39, Prr5l, Psmb9, Psmg3, Ptprr, Pus7l, Pxmp4, Qki, Rap2b, Rasgef1c, Rasgrp3, Rbm3, Larp4-ps1, Jhy, Gtpbp4, Meg3, Rgs5, Rhod,
Rims1, Rlf, Rnf141, Rnf213, Rnf34, Rnf6, Rprd1a, Rps6kb1, Rsrp1, S100a4, S100a5, Sacs, Sat1, Scn2b, Sema3b, Serinc5, Serpinb9, Sgtb, Shc4, Shisa3, Slc13a4, Slc16a7, Slc1a4, Slc22a8, Slc28a2,
Slc39a8, Slc3a1, Slc40a1, Slc44a2, Slc5a5, Slc9a9, SLCO1A2, Slco1a5, Slco1c1, Smim15, Snhg11, Snx14, Sox10, Sparc, Sqle, Syt1, Syt11, Taf15, Taok1, Tfrc, Th, Tjp2, Tmem45a, Tnc, Tnnc2,
Trh, Trio, Tspan2, Ttr, Uhmk1, Unc13c, Unc5b, Usp18, Usp28, Vcam1, Vldlr, Vps25, Wsb1, Wscd1, Xiap, Zfp189, Zfp280b, Zfp317, Zfp367, Zfp483

Study: GSE7955
